LJP007 HA1E 24H-SB-525334-0.37
Homo sapiens, Enrichr library LINCS L1000 Chem Pert

Set type: genes differentially expressed after treatment with a drug or compound
Resource: https://clue.io/

Up-regulated or higher (45):
ADIRF ANKRD10 ARHGEF3 ATF5 BEX4 CAMK2N1 CDC20 CKB CPM CRELD2 DLEU1 DNAJB6 DRC9 DUSP5 ENPP2 EPHX1 FGFR2 HEY1 HNRNPC HSPA8 KAZN KLK10 LAPTM4B MAL MFAP5
MTSS1 MUC5B MYCBP NCALD NPRL2 NQO1 PRKAG2 RAD23B S100P SCEL SERPINA1 SPINT2 SPRR3 STAMBP TBC1D31 TPD52 TRIM14 TXNIP XIST ZMYM2

Down-regulated or lower (73):
- P4HA2 (prolyl 4-hydroxylase subunit alpha 2)
- ANXA3 (annexin A3)
- ADH1C (alcohol dehydrogenase 1C (class I), gamma polypeptide)
- HMGCS2 (3-hydroxy-3-methylglutaryl-CoA synthase 2)
- SPOCK1 (SPARC (osteonectin), cwcv and kazal like domains proteoglycan 1)
- CYP1A1 (cytochrome P450 family 1 subfamily A member 1)
- ITGB5 (integrin subunit beta 5)
- MYO10 (myosin X)
- ME2 (malic enzyme 2)
- NEDD9 (neural precursor cell expressed, developmentally down-regulated 9)
- ACTC1 (actin alpha cardiac muscle 1)
- SMAD7 (SMAD family member 7)
- LGALS3BP (galectin 3 binding protein)
- LYZ (lysozyme)
- SLC25A24 (solute carrier family 25 member 24)
- FOLR1 (folate receptor alpha)
- ALCAM (activated leukocyte cell adhesion molecule)
- LOX (lysyl oxidase)
- ALDH1A3 (aldehyde dehydrogenase 1 family member A3)
- EDN1 (endothelin 1)
- CDH2 (cadherin 2)
- ODAM (odontogenic, ameloblast associated)
- REG1A (regenerating family member 1 alpha)
- SRD5A1 (steroid 5 alpha-reductase 1)
- COL5A1 (collagen type V alpha 1 chain)
- OLFM4 (olfactomedin 4)
- PXMP2 (peroxisomal membrane protein 2)
- FPGS (folylpolyglutamate synthase)
- DSE (dermatan sulfate epimerase)
- KDM5D (lysine demethylase 5D)
- LIPG (lipase G, endothelial type)
- STK38L (serine/threonine kinase 38 like)
- RGS4 (regulator of G protein signaling 4)
- IGFBP3 (insulin like growth factor binding protein 3)
- DDX3Y (DEAD-box helicase 3 Y-linked)
- SLC5A6 (solute carrier family 5 member 6)
- PLAGL1 (PLAG1 like zinc finger 1)
- MYO1B (myosin IB)
- FBN1 (fibrillin 1)
- TFF1 (trefoil factor 1)
- CALD1 (caldesmon 1)
- CYP1B1 (cytochrome P450 family 1 subfamily B member 1)
- CRYBG1 (crystallin beta-gamma domain containing 1)
- ILK (integrin linked kinase)
- TPD52L1 (TPD52 like 1)
- MEIS2 (Meis homeobox 2)
- SLC39A6 (solute carrier family 39 member 6)
- GRB10 (growth factor receptor bound protein 10)
- DPYSL3 (dihydropyrimidinase like 3)
- REG3A (regenerating family member 3 alpha)
- PAN2 (poly(A) specific ribonuclease subunit PAN2)
- RBP1 (retinol binding protein 1)
- ITGA5 (integrin subunit alpha 5)
- BHLHE40 (basic helix-loop-helix family member e40)
- SEL1L3 (SEL1L family member 3)
- RPS4Y1 (ribosomal protein S4 Y-linked 1)
- GSTA1 (glutathione S-transferase alpha 1)
- SERPINE1 (serpin family E member 1)
- GATA6 (GATA binding protein 6)
- MFAP2 (microfibril associated protein 2)
- EIF1AY (eukaryotic translation initiation factor 1A Y-linked)
- PTGER4 (prostaglandin E receptor 4)
- MMP2 (matrix metallopeptidase 2)
- KRT81 (keratin 81)
- EPHB2 (EPH receptor B2)
- ADAM12 (ADAM metallopeptidase domain 12)
- CD24 (CD24 molecule)
- CCDC92 (coiled-coil domain containing 92)
- NUAK1 (NUAK family kinase 1)
- GALNT6 (polypeptide N-acetylgalactosaminyltransferase 6)
- RGS13 (regulator of G protein signaling 13)
- IER3 (immediate early response 3)
- ALDH2 (aldehyde dehydrogenase 2 family member)
